Gene set: Markers Of Dorsal Motor Nucleus Of The Vagus In Myelencephalon PMID22996553
Species: Mus musculus
Database: Enrichr library HDSigDB Mouse 2021
Study: PMID:22996553
Set type: gene signatures collected for Huntington's disease research
Resource: https://www.hdinhd.org/

Genes (201):
Gal, Gng12, Cd38, Oxtr, Npnt, Fxyd6, Frmpd1, Gabrb1, Alk, Slc7a4, Rsph9, Nkain3, Itih1, P4ha2, Fkbp1b, Pde5a, Tex26, Eps8l1, Tent5a, Ednrb, Slc6a2, Epcam, Gng2, Rab3b, Slc26a11,
Rprm, Slc1a4, Cartpt, Rnd3, Crygc, Slc25a1, Gprin1, Fam114a1, Ak7, Pnmt, Rasl12, Nudt10, Podnl1, Negr1, Amigo2, Tfap2b, Gpx3, Chp2, Nwd2, Fnbp1l, Cited1, Chrna3, Gpr68, Klhl1, Kcnip4,
Gabre, Ifi27l2b, Anxa2, Rasl10a, Unc5d, Gap43, Dhrs2, Necab2, Mamld1, Prlh, Fzd8, Lum, Plppr5, Trim58, Arvcf, F2rl2, Gabrq, Odam, Phox2b, Radx, Fst, Dkk2, Baiap3, Tfpi2, Loxl1,
Tmem132e, Kcnt2, Nell1, Npy2r, Celf6, Nmb, Oxr1, Prph, Slc16a3, Cryge, Hmgcs1, Tmem108, Sstr2, Fndc9, Zcchc12, Hcrtr1, Kcnv1, Nt5dc2, Adra2c, Camk1g, Ptgfr, Slc2a13, Dmrtc1a, Elapor1, Hes5,
Pdzk1, Fmo2, Tenm1, Camkv, Slc40a1, Adra2a, Clic1, Npffr2, Ece2, Slc5a7, Trpv2, Fut1, Nphs1, Ret, Rgmb, Cdh18, Celf3, Met, Cenpw, Chrna7, L1td1, Klhdc8b, Plxnc1, Dapk1, Nrp2,
Perp, Myh7, Rd3, Tac1, Ccdc187, Npy, Gda, Rcan3, Lmo4, Tmie, Vat1, Prkcd, Pcdh11x, Cyb561, C4b, Nrp1, Onecut2, Pmfbp1, Cryz, C2cd4c, Susd2, Chrna4, Slitrk6, Slc18a3, Atp7a,
Il1a, Sds, Kcnj5, Atp2b4, Fap, Adcyap1, Palm3, Scg2, Il13ra2, Nps, Wnt4, Trpc4, Vcam1, Lrrn3, Scn9a, Ddah1, Rgs4, Tenm2, Ptbp3, Gng4, Abcd1, Htr2c, Syt17, S100a6, Efna5,
Cacna2d2, Dgkb, Chl1, Scube1, Pcdh19, Il33, Slc10a4, Slc41a2, Nr0b1, Tfap2a, C1ql4, Mcub, Plppr4, Htr2a, Birc3, Klf5, Nkain4, Scn3b, Stx1a, Rftn1, Lingo2, Mgat4c, Wnt5a, Ildr2, Espnl,
Ddc
